Set: CPC018 HT29 6H-doxorubicin-10.0
Species: Homo sapiens
Database: Enrichr library LINCS L1000 Chem Pert
Set type: genes differentially expressed after treatment with a drug or compound
Resource: https://clue.io/

Up-regulated or higher (53):
- ANXA2P1 (annexin A2 pseudogene 1)
- ANXA2P2 (annexin A2 pseudogene 2)
- APOBEC3A (apolipoprotein B mRNA editing enzyme catalytic subunit 3A)
- APOBEC3B (apolipoprotein B mRNA editing enzyme catalytic subunit 3B)
- APOC4 (apolipoprotein C4)
- APOF (apolipoprotein F)
- ARHGAP19 (Rho GTPase activating protein 19)
- ASGR2 (asialoglycoprotein receptor 2)
- ATP6V0A1 (ATPase H+ transporting V0 subunit a1)
- BBIP1 (BBSome interacting protein 1)
- C2CD2L (C2CD2 like)
- CAPN9 (calpain 9)
- CCR3 (C-C motif chemokine receptor 3)
- CLOCK (clock circadian regulator)
- COCH (cochlin)
- COL4A3 (collagen type IV alpha 3 chain)
- CPNE6 (copine 6)
- CYP1A2 (cytochrome P450 family 1 subfamily A member 2)
- DCAF11 (DDB1 and CUL4 associated factor 11)
- DECR2 (2,4-dienoyl-CoA reductase 2)
- DPT (dermatopontin)
- EMCN (endomucin)
- ERAL1 (Era like 12S mitochondrial rRNA chaperone 1)
- ERC2-IT1 (ERC2 intronic transcript 1)
- F3 (coagulation factor III, tissue factor)
- GPRASP3 (G protein-coupled receptor associated sorting protein family member 3)
- GRK6 (G protein-coupled receptor kinase 6)
- GUSBP11 (GUSB pseudogene 11)
- HSPA1L (heat shock protein family A (Hsp70) member 1 like)
- HTR3A (5-hydroxytryptamine receptor 3A)
- HUS1 (HUS1 checkpoint clamp component)
- IER3IP1 (immediate early response 3 interacting protein 1)
- IL22RA1 (interleukin 22 receptor subunit alpha 1)
- IMPDH1 (inosine monophosphate dehydrogenase 1)
- IQGAP1 (IQ motif containing GTPase activating protein 1)
- KDM4A (lysine demethylase 4A)
- NFIB (nuclear factor I B)
- NR4A3 (nuclear receptor subfamily 4 group A member 3)
- PAGR1 (PAXIP1 associated glutamate rich protein 1)
- PHC1 (polyhomeotic homolog 1)
- PRKCI (protein kinase C iota)
- PRPF18 (pre-mRNA processing factor 18)
- PRR16 (proline rich 16)
- PTMA (prothymosin alpha)
- PTPRC (protein tyrosine phosphatase receptor type C)
- RRAGA (Ras related GTP binding A)
- RTN3 (reticulon 3)
- TGM2 (transglutaminase 2)
- WFDC8 (WAP four-disulfide core domain 8)
- ZKSCAN4 (zinc finger with KRAB and SCAN domains 4)
- ZNF329 (zinc finger protein 329)
- ZNF821 (zinc finger protein 821)
- ZNF83 (zinc finger protein 83)

Down-regulated or lower (157):
ABCA1, ABCA5, ABCA6, ABCD2, ABCF1, ADAM10, ADCY10, ADRA1A, AKAP13, AKR1B1, ALOX12, ALX3, AMDHD2, ANGPTL2, ANK1, ANKRD10, ANPEP, ANXA5, AP1M2, AP3S2, APEH, APOBR, ARHGAP25, ARHGAP32, ARID5B,
ARPC2, ASB1, ASIC2, ASPHD1, ASPN, ATP2B4, AUH, AURKA, BBIP1, BSPRY, CA4, CALM1, CARMIL1, CASP3, CCHCR1, CCL5, CCNT2, CD180, CD63, CDC42EP2, CDKL5, CHIC2, CLK4, CLPTM1, COL10A1,
COPS8, CPOX, CREB3L2, CREB5, CROCC, CST1, CTF1, CTRL, CTSD, CYLD, CYP27B1, CYP4A11, DAXX, DCAF8, DDIT4, DDT, DDX4, DGKG, DMAC2L, DNALI1, DNM1, DOC2B, DPP6, EDA, EED,
EGFR, EIF2B1, ELAC1, EML3, EPO, ESR1, EXTL3, FAM13A, FAM149B1, FAM153A, FERMT2, FFAR3, FKBP4, FOXA2, FOXC2, FTCD, GATA2, GGA2, GJB1, GOLGA2, GPX7, GRB10, GYS1, H3C12, HAND2,
HDAC6, HDGFL3, HLTF, HOXD10, HPRT1, HS3ST1, HSD17B11, HSF1, ICAM1, ICAM3, IFNA2, IL16, IL4R, IQGAP1, JADE2, JMJD6, JPT2, KAT6A, KBTBD2, KLHL21, LINC00597, MAP2K5, MAPKAPK2, METRN, MNAT1,
NALF2, NNT, NPC1, NPRL2, NUS1P3, NUSAP1, OXA1L, P4HTM, PARP1, PLCB3, PLSCR3, PPIL2, PRPF31, PSMC6, PSMD10, PSMD2, RAB3GAP1, RAC2, RECK, REEP5, SH3BP5, SKIC2, SMIM2, SMNDC1, SOX11,
STAT3, STAT5B, TCERG1, TMCO1, TOMM70, YJU2, ZNF586
